Organism: Homo sapiens
Source: Enrichr library HDSigDB Human 2021
Set type: gene signatures collected for Huntington's disease research
Resource: https://www.hdinhd.org/

Genes (99):
- EPB41L4B (erythrocyte membrane protein band 4.1 like 4B)
- DAPL1 (death associated protein like 1)
- RGS6 (regulator of G protein signaling 6)
- CDH12 (cadherin 12)
- ARHGAP6 (Rho GTPase activating protein 6)
- ADCYAP1 (adenylate cyclase activating polypeptide 1)
- NTNG1 (netrin G1)
- MAGEL2 (MAGE family member L2)
- NPNT (nephronectin)
- CYP19A1 (cytochrome P450 family 19 subfamily A member 1)
- PCDH11Y (protocadherin 11 Y-linked)
- GABRA5 (gamma-aminobutyric acid type A receptor subunit alpha5)
- PRSS12 (serine protease 12)
- PCDH11X (protocadherin 11 X-linked)
- PTTG1 (PTTG1 regulator of sister chromatid separation, securin)
- SULF1 (sulfatase 1)
- ACTA1 (actin alpha 1, skeletal muscle)
- CRLF1 (cytokine receptor like factor 1)
- NEURL1B (neuralized E3 ubiquitin protein ligase 1B)
- TSHZ2 (teashirt zinc finger homeobox 2)
- PRKG2 (protein kinase cGMP-dependent 2)
- WNT4 (Wnt family member 4)
- CYP2S1 (cytochrome P450 family 2 subfamily S member 1)
- CRH (corticotropin releasing hormone)
- UNC5D (unc-5 netrin receptor D)
- LINGO2 (leucine rich repeat and Ig domain containing 2)
- SLC6A11 (solute carrier family 6 member 11)
- GLRA3 (glycine receptor alpha 3)
- FCRLB (Fc receptor like B)
- SLC17A6 (solute carrier family 17 member 6)
- VSTM2A (V-set and transmembrane domain containing 2A)
- STAT4 (signal transducer and activator of transcription 4)
- BRINP3 (BMP/retinoic acid inducible neural specific 3)
- NGB (neuroglobin)
- GALNTL6 (polypeptide N-acetylgalactosaminyltransferase like 6)
- CARTPT (CART prepropeptide)
- CHST8 (carbohydrate sulfotransferase 8)
- SLC27A2 (solute carrier family 27 member 2)
- ASS1 (argininosuccinate synthase 1)
- TMEM215 (transmembrane protein 215)
- SLN (sarcolipin)
- MYO16 (myosin XVI)
- OPN3 (opsin 3)
- LMO1 (LIM domain only 1)
- SEMA3E (semaphorin 3E)
- CAMK2D (calcium/calmodulin dependent protein kinase II delta)
- ST6GALNAC5 (ST6 N-acetylgalactosaminide alpha-2,6-sialyltransferase 5)
- RGR (retinal G protein coupled receptor)
- SCGN (secretagogin, EF-hand calcium binding protein)
- FRMPD2 (FERM and PDZ domain containing 2)
- PTTG3P (pituitary tumor-transforming 3, pseudogene)
- RPRM (reprimo, TP53 dependent G2 arrest mediator homolog)
- FAP (fibroblast activation protein alpha)
- FNDC9 (fibronectin type III domain containing 9)
- SYT10 (synaptotagmin 10)
- TXLNB (taxilin beta)
- IGFBP6 (insulin like growth factor binding protein 6)
- DNAH14 (dynein axonemal heavy chain 14)
- VWC2L (von Willebrand factor C domain containing 2 like)
- RND3 (Rho family GTPase 3)
- MKX (mohawk homeobox)
- UPP2 (uridine phosphorylase 2)
- FRMPD2B (FERM and PDZ domain containing 2B (pseudogene))
- GABRQ (gamma-aminobutyric acid type A receptor subunit theta)
- ATP2B4 (ATPase plasma membrane Ca2+ transporting 4)
- SLC26A11 (solute carrier family 26 member 11)
- RXFP2 (relaxin family peptide receptor 2)
- IGSF3 (immunoglobulin superfamily member 3)
- IL13 (interleukin 13)
- HCN1 (hyperpolarization activated cyclic nucleotide gated potassium channel 1)
- GDA (guanine deaminase)
- WNT3 (Wnt family member 3)
- PTTG2 (pituitary tumor-transforming 2)
- SLC24A4 (solute carrier family 24 member 4)
- GLRA2 (glycine receptor alpha 2)
- GABRA3 (gamma-aminobutyric acid type A receptor subunit alpha3)
- SLC44A5 (solute carrier family 44 member 5)
- NELL1 (neural EGFL like 1)
- CCDC85A (coiled-coil domain containing 85A)
- UBE2QL1 (ubiquitin conjugating enzyme E2 QL1)
- BAIAP3 (BAI1 associated protein 3)
- SMCO4 (single-pass membrane protein with coiled-coil domains 4)
- MBOAT7 (membrane bound acylglycerophosphatidylinositol O-acyltransferase MBOAT7)
- L3MBTL3 (L3MBTL histone methyl-lysine binding protein 3)
- VSNL1 (visinin like 1)
- KCNG1 (potassium voltage-gated channel modifier subfamily G member 1)
- SSTR1 (somatostatin receptor 1)
- BRS3 (bombesin receptor subtype 3)
- GUCA1B (guanylate cyclase activator 1B)
- PRKG1 (protein kinase cGMP-dependent 1)
- NMU (neuromedin U)
- DGKK (diacylglycerol kinase kappa)
- CBLN4 (cerebellin 4 precursor)
- GPR68 (G protein-coupled receptor 68)
- MYO15A (myosin XVA)
- IGDCC4 (immunoglobulin superfamily DCC subclass member 4)
- PROK2 (prokineticin 2)
- OCA2 (OCA2 melanosomal transmembrane protein)
- SAMD3 (sterile alpha motif domain containing 3)

Gene set: Markers Of Nucleus Accumbens In Striatum PMID22996553
Study: PMID:22996553
